# ME2

Organism: Homo sapiens
Source: Harmonizome dataset LINCS L1000 CMAP CRISPR Knockout Consensus Signatures
Set type: gene perturbation
Association: gene-gene associations by differential expression of gene A following perturbation of gene B
Measurement: gene expression by L1000 assay

malic enzyme 2, NAD(+)-dependent, mitochondrial. This gene encodes a mitochondrial NAD-dependent malic enzyme, a homotetrameric protein, that catalyzes the oxidative decarboxylation of malate to pyruvate. It had previously been weakly linked to a syndrome known as Friedreich ataxia that has since been shown to be the result of mutation in a completely different gene. Certain single-nucleotide polymorphism haplotypes of this gene have been shown to increase the risk for idiopathic generalized epilepsy. Alternatively spliced transcript variants encoding different isoforms found for this gene. [provided by RefSeq, Dec 2009] (NCBI Entrez Gene Database, 4200)

Increased expression (250):
CXCL14, S100A7, DNAJA3, NMU, S100A9, SPINK5, HOXC6, RPS4Y1, PLBD1, TMSB15A, CA12, TYMS, NHS, TFPI, IMPA2, WNT5A, TPBG, NUSAP1, PTGER3, CA2, OLFM1, TMT1A, NRGN, LMNB1, LGALS13,
KDM5D, LGALS2, IARS2, DEFB1, NAT1, CHN1, PTK2, GALNT6, LYZ, EPS8, HOXB6, TUBB6, BAMBI, HOXC10, POLE2, ECI2, SLC3A1, PDGFD, CD99, GAL, PDZK1IP1, EMX2, CRABP2, KIF20A, ENPEP,
IFITM3, LORICRIN, EIF1AY, SELENOP, SERPINB9, PCLAF, NDC1, GPATCH2, HOXB2, ABCC4, TBC1D9, POGLUT2, COL3A1, CCNA2, LRRC17, SPRR1B, SLC2A4RG, HSDL2, CDC7, SERPINB4, SERPINB3, SSBP2, CDCA4, RAB13, PLEKHA5,
PRIM1, CHSY1, PCK1, AGRN, IFITM2, EGLN3, CALML3, COL18A1, ZWINT, IDO1, S100A8, ASF1B, CSTA, TNFSF13B, NR2F1, KRT1, PI3, SLC7A8, LSM5, PON2, DNASE1L3, SPRR1A, GZMB, PSMD10, PDZK1,
ALPL, TARP, FGL2, HBB, RRP15, DSG1, MDFIC, NPY1R, ERLIN2, CASP8, KLK8, G0S2, PRKAR2B, FOXM1, FGFR3, RUNX3, RESF1, EFNB3, HELLS, ABHD6, NUP107, DAXX, NUP160, PCSK6, DHCR24,
ZEB1, COPS4, SERPINF1, DCXR, KRT10, SERPINH1, CTNND1, KRT2, ATP1A1, NUCKS1, CDS1, NID1, SOCS1, APOB, RFC5, SMAGP, LAMP5, RAD51AP1, MECOM, MAN2A1, PRC1, S100A2, RCN2, LMO2, FASN,
SLC5A1, BANK1, UCP2, CFI, CD81, TIMELESS, CEP43, TSPAN9, SPRR2B, FOXF1, FGFR2, MCM6, SEMA3F, GOLM1, WT1, TMEM45A, LOXL2, CHN2, ACAT2, ARNT2, USP15, NR2F2, KRT6B, SUPV3L1, RPA3,
ASPM, NQO2, OIP5, LPAR6, AQP3, CDC45, ERGIC2, CLCA2, PTPRG, PGAM1, CPS1, P2RY14, EFNA4, THY1, DEPDC1, PLEK, PDGFA, EPHX3, SEMA6A, ACADM, PCCA, UNG, HOXB5, SNX13, NNMT,
BRD8, ZNF239, RACGAP1, SLC6A8, MBOAT7, SLC37A4, CLDN10, TIMM9, CST3, LY96, BIRC5, TMEM126B, RPS5, CXCL12, FSD1, SLC22A4, SNCAIP, NEK2, HIC2, TOX3, YES1, LRRFIP1, CLNS1A, F12, ECT2,
MCM2, KNTC1, SMYD2, LCE2B, FADS1, IFITM1, KRT6A, GATM, H2AZ1, KLK7, EEF1E1, ZSCAN31, CDSN, MPZL2, PRKACB, FCER1A, THAP9-AS1, GOLT1B, RUFY3, RAPGEF5, PCMTD2, DSC1, BEX3, HOXC4, HS2ST1

Decreased expression (250):
ME2, NRCAM, LTF, GPX3, GPRC5A, KRT19, IFI27, SORBS2, CADM1, CXCL5, UCHL1, DKK1, S100P, SRPX, TNFAIP3, CRYAB, SMAD4, CHGB, TNNC1, XIC, TFPI2, CYBA, PCDH9, RRAGD, MX1,
GPM6B, IRS2, ZFP36L2, SPRED2, KRT7, SMAD2, PADI2, MEX3C, CXCL13, H2BC12, CD14, ISG15, COBL, H2BC5, FAM107A, CES1, FN1, IFRD1, UGDH, ABLIM1, RIOK3, VPS4B, VSIG4, EFNA1, NARS1,
ACTA1, COQ8A, PROM1, ID4, SYNE1, SIK1, CD163, CAPN3, AKR1B1, TIMP3, TTN, CXCL3, FABP7, LBH, AKR1C2, LIPG, HDAC9, IGLL1, ISG20, CDKN1A, IPO13, BHLHE41, RNF128, PARP12, BIK,
ECM1, FUCA1, SOX10, COG7, PTGER4, LGALS3BP, MAP1LC3B, PAPSS2, KLHL24, SERPINA3, IFI6, PDE4DIP, LHFPL2, MBL2, ALOX5AP, KLF9, MAGED1, TXNL1, PUDP, LTBP2, NEU1, GATA6, JUNB, GNAS, APOD,
CTSS, MYO1B, ABCA1, CNPY3, RND3, ATP1A2, CA8, CKM, NFASC, MAP7, LAMC2, SAMD4A, KLF6, MAST4, SH3BGR, EMP1, ITGB4, KLF5, ITGA6, CEACAM1, NEBL, IFIH1, DEPTOR, RBM34, ST8SIA1,
ID3, VGLL4, LGALS9, AKIRIN1, PRG2, CREB3L2, GLUL, TXNIP, MERTK, DYNLL1, ANGPT1, SMAD7, PDGFC, NR3C1, RELB, TRAPPC8, STAT1, RRBP1, CDH1, H1-2, MAP1B, DNAJB2, CEACAM6, SAT1, HBEGF,
KLHL41, SVIL, ZNF271P, HOMER3, DEPP1, PBX3, ZIC1, KCNK3, NAMPT, DCHS1, ST3GAL5, SCG5, NDRG4, PPP1R15A, MLXIP, NMRK1, TNFRSF12A, CD9, SFRP4, CXCR4, SOCS6, SLC7A7, DDIT3, FMO2, NPRL2,
SQSTM1, ST18, PTHLH, ZFAND5, SPTBN1, IFIT1, H2AC6, SH3YL1, MT1M, DUSP10, HTATIP2, SLC2A10, ATF4, NR4A3, MXI1, GPX2, NAV2, IRF1, PLP1, FXYD3, NDFIP1, TDRD7, EPX, NT5C2, PSAP,
PALLD, LPXN, SH3TC1, MCOLN1, MVP, HACD1, MBD2, RIGI, ABCC3, LRRN3, GSDME, MFGE8, PTP4A1, MPHOSPH8, PSMB8, OSBPL1A, PJA2, CLEC5A, NEK9, TSPAN8, GALC, TRIB3, IKBKE, IL1A, INHBA,
MGST3, RUNX1, PLEKHB1, MAFF, ACTN2, CXXC1, MSMB, AKT3, RIN2, ZNF185, MYH3, PAM, MYOZ2, FXYD1, SLN, GALNT1, RCAN1, GSAP, RAP2A, JAG1, AUTS2, ACTC1, TMEM260, PEG10, IL32

Link: https://ncbi.nlm.nih.gov/gene/4200
